# WH-4-023

Organism: Homo sapiens
Source: Harmonizome dataset DeepCoverMOA Drug Mechanisms of Action
Set type: drug perturbation
Association: gene-small molecule associations by differential expression of gene following small molecule perturbation
Measurement: protein expression by mass spectrometry

High expression (100):
TMEM59 APOB HMGCR NDFIP1 LAPTM4A ITM2B TNFSF9 FGFBP1 INPP5J APOE SCD PCSK9 ITM2C SLC16A6 LRP10 PSAP FDFT1 APLP2 GINM1 NDFIP2 ABHD2 NBR1 MSMO1 NCOA4 LPIN1
AREG HMGCS1 ACSS2 SQLE TAX1BP1 APP IFNGR1 IDI1 MAP1LC3B2 RNF130 SQSTM1 MED12L ACVR1B BMPR2 SPINT2 TNFRSF10B RNF149 ELOVL6 TRIM2 LDLR PLEKHB2 CYP1A1 CYP51A1 DHCR7 TNFRSF10D
C1QTNF3 LSS NPDC1 MVK UGCG TNFRSF21 PDCD4 GRN TMEM248 SC5D MFAP3 PPP1R15A CLSTN3 CALCOCO2 HSD17B7 SERINC1 FGFR4 CDKN1A FAT1 TM7SF2 PTPRS OSMR PBXIP1 PRSS8 BMERB1
ALDOC PLD3 ADGRG1 GDF15 MFAP3L B4GALT5 NOTCH3 CD55 CCPG1 CCDC158 SLFN5 CDKN1B ERG28 TNFRSF1A DAP TMUB1 ACAT2 ATF3 DHRS2 IGSF8 HGFAC HMOX1 ARG2 MFGE8 CTSL

Low expression (99):
- PIEZO2 (piezo type mechanosensitive ion channel component 2)
- DDN (dendrin)
- RMDN2 (regulator of microtubule dynamics 2)
- CCDC9B (coiled-coil domain containing 9B)
- PCLAF (PCNA clamp associated factor)
- E2F2 (E2F transcription factor 2)
- UBE2C (ubiquitin conjugating enzyme E2 C)
- MCM10 (minichromosome maintenance 10 replication initiation factor)
- RRM2 (ribonucleotide reductase regulatory subunit M2)
- CDC20 (cell division cycle 20)
- SYTL3 (synaptotagmin like 3)
- BCL2L12 (BCL2 like 12)
- GMNN (geminin DNA replication inhibitor)
- IRX4 (iroquois homeobox 4)
- PTTG1 (PTTG1 regulator of sister chromatid separation, securin)
- SELENOW (selenoprotein W)
- CDC6 (cell division cycle 6)
- RAD54L (RAD54 like)
- DTL (denticleless E3 ubiquitin protein ligase adapter)
- TK1 (thymidine kinase 1)
- CLSPN (claspin)
- MRPS18C (mitochondrial ribosomal protein S18C)
- ZNF296 (zinc finger protein 296)
- CCNB1 (cyclin B1)
- PSRC1 (proline and serine rich coiled-coil 1)
- CDCA7 (cell division cycle associated 7)
- ARHGAP11A (Rho GTPase activating protein 11A)
- EXO1 (exonuclease 1)
- CCNA2 (cyclin A2)
- SLBP (stem-loop histone mRNA binding protein)
- GTSE1 (G2 and S-phase expressed 1)
- AEN (apoptosis enhancing nuclease)
- DONSON (DNA replication fork stabilization factor DONSON)
- BUB1 (BUB1 mitotic checkpoint serine/threonine kinase)
- RPS27A (ribosomal protein S27a)
- ANLN (anillin, actin binding protein)
- WDR76 (WD repeat domain 76)
- KIF11 (kinesin family member 11)
- CCNA1 (cyclin A1)
- TOP2A (DNA topoisomerase II alpha)
- TPX2 (TPX2 microtubule nucleation factor)
- LRR1 (leucine rich repeat protein 1)
- FBXO5 (F-box protein 5)
- FOXM1 (forkhead box M1)
- PLK1 (polo like kinase 1)
- TMEM63A (transmembrane protein 63A)
- KIF18A (kinesin family member 18A)
- RPL29 (ribosomal protein L29)
- PKMYT1 (protein kinase, membrane associated tyrosine/threonine 1)
- KIF18B (kinesin family member 18B)
- GREB1L (GREB1 like retinoic acid receptor coactivator)
- CDCA2 (cell division cycle associated 2)
- CDC7 (cell division cycle 7)
- RAD51 (RAD51 recombinase)
- ZWINT (ZW10 interacting kinetochore protein)
- TACC3 (transforming acidic coiled-coil containing protein 3)
- UBE2S (ubiquitin conjugating enzyme E2 S)
- CPA4 (carboxypeptidase A4)
- KIF22 (kinesin family member 22)
- USP37 (ubiquitin specific peptidase 37)
- CDCA5 (cell division cycle associated 5)
- DEPDC1B (DEP domain containing 1B)
- CENPF (centromere protein F)
- BUB1B (BUB1 mitotic checkpoint serine/threonine kinase B)
- ODC1 (ornithine decarboxylase 1)
- BRCA1 (BRCA1 DNA repair associated)
- ESCO2 (establishment of sister chromatid cohesion N-acetyltransferase 2)
- DEPDC1 (DEP domain containing 1)
- CUEDC2 (CUE domain containing 2)
- DUSP5 (dual specificity phosphatase 5)
- SACK1D (scaffolding CK1 anchoring protein D)
- RAD51AP1 (RAD51 associated protein 1)
- RNF4 (ring finger protein 4)
- KIF20B (kinesin family member 20B)
- DEPDC7 (DEP domain containing 7)
- ATAD2 (ATPase family AAA domain containing 2)
- FAM111B (FAM111 trypsin like peptidase B)
- RPL23A (ribosomal protein L23a)
- UHRF1 (ubiquitin like with PHD and ring finger domains 1)
- MYC (MYC proto-oncogene, bHLH transcription factor)
- CBLC (Cbl proto-oncogene C)
- BLM (BLM RecQ like helicase)
- MLLT6 (MLLT6, PHD finger containing)
- CDKN3 (cyclin dependent kinase inhibitor 3)
- AMD1 (adenosylmethionine decarboxylase 1)
- CHCHD4 (coiled-coil-helix-coiled-coil-helix domain containing 4)
- HELLS (helicase, lymphoid specific)
- ANTKMT (adenine nucleotide translocase lysine methyltransferase)
- FNIP1 (folliculin interacting protein 1)
- BIRC5 (baculoviral IAP repeat containing 5)
- AMOTL2 (angiomotin like 2)
- RFWD3 (ring finger and WD repeat domain 3)
- MIS18BP1 (MIS18 binding protein 1)
- CCNF (cyclin F)
- CCNE2 (cyclin E2)
- ID1 (inhibitor of DNA binding 1)
- NEIL3 (nei like DNA glycosylase 3)
- ALKBH7 (alkB homolog 7, RNA demethylase)
- CCNB2 (cyclin B2)

Link: https://pubchem.ncbi.nlm.nih.gov/compound/11844351
